Gene set: Cyclosporin A-350 mg/kg in Corn Oil-Rat-Liver-0.25d
Species: Rattus norvegicus
Database: Enrichr library DrugMatrix
Set type: genes differentially expressed in rat or human cells and tissues after a compound
Resource: https://ntp.niehs.nih.gov/drugmatrix/

Up-regulated or higher (363):
Tram1, Pitpnb, Rpl18, Stx5, Rnf10, Srd5a1, Havcr1, Itih3, Uso1, Plau, Tmem97, Lypla2, Rab5a, Nr0b2, Cept1, Ankrd13c, Tprg1l, Hnrnpk, C1h11orf58, Acsl4, Hmgcs1, Cyp3a23-3a1, Aif1, Get4, Rps5,
Uba2, Unc50, Rad23b, Uqcrh, Cnpy3, Oaf, Dhdds, Serpina3c, Osgin1, Gars1, Echs1, Rpsa, Itih4, Enpp3, Cp, Btbd1, Immt, Bud31, Pnrc1, Rab5if, HIAT1, Hspa5, Creld2, Sdcbp, Cyp1a2,
Tsc22d3, LOC679725, Insig2, Fetub, HSD3B, Ubxn6, Zfand6, Rnase4, Cth, RGD1565157, Slc38a2, Zfp354a, Dus1l, Dexi, Dnpep, Gpbp1, Cul3, Abcb11, Ufl1, Ccz1, Slc10a1, Hacl1, Prelid1, Rapgef4, Ybx3,
Lcat, Sptbn1, Nop58, Dhtkd1, Nmt1, Chtopl1, Pxmp4, Tceal8, Rrbp1, Nudt4, Aldh3a2, C8b, Isca2, Tgoln2, Dstn, Ddx50, Acp2, Gc, Pex13, Serpina3n, Aadat, Ltap1, Kdelr2, Ppp1r3c, Cltc,
Nupr1, As3mt, Sult1a1, Bet1, C3, Akap17a, C9, Rida, Otc, Tmed7, Ythdf1, Pdia5, Yipf4, Akap4, Hspe1, Sypl1, Timm10, Rpl23, Rps8, Dpys, Ifngr1, Ccdc126, Ube2b, Tmem39a, Rps19,
Rbm25l1, Smim14, Pgam1, Pgrmc2, Fabp7, Gk, Tent2, Chchd3, Eif2s2, Son, Ca3, Zc3h15-ps3, Apoe, Akr1c14, Tacr1, Rbm8a, Sparc, Krcc1, SULT1C1, Psma6, Pah, Trim27, Icam1, Amigo3, Mat1a,
Syvn1, Tmem183a, Shmt2, Ufsp2, Atp5mf, Sec11c, Pgrmc1, Cdkn1a, Cdc42, Sec11a, Fabp1, Aldh6a1, Irak1, Cdv3l1, Tcp1, Lipc, Fmo3, Mgat2, Ldhal1, Arfgap3, Gabarap, Tmem135, Ahcy, Mst1, Vdac3,
Dnd1, Asgr1, Nptxr, Hnrnpf, Avpr1a, Sult2a1, Larp4b, Fbxw5, Shfl, Yipf5, Gls2, Arf4, Selenop, Psmd4, Rps20, Rack1, Tm9sf2, Socs2, Gmppa, Pon2, Slc3a2, Atg12, Atp1b1, Apoa5, Ndufb7,
Pck1, Gckr, Zfp110, Pcbp1, Ccl22, Pum3, Gne, Fndc3a, Pdia3, Eif5b-ps1, Ssr2, Atp5f1a, Pawr, Copb2, Chmp5, Xirp1, Selenof, Sult1b1, Apcs, Fbp1, Cyp7a1, Marchf6, Sult1e1, C4bpb, Pdia4,
Klf9, Slc25a33, Nploc4, Erlec1, Slco1a1, Manf, Rbbp7, Arl2bp, Tusc3, Sec22b, P4hb, Ifrd1, Rab6a, Ethe1, Spcs3, Glul, Chac1, Dnajb9, Serp1, Gspt1, Cox7b, Mfsd2a, Gnmt, Slc6a13, Swi5,
Plaa, Etfb, Bmal1, Wbp2, Ubl3, Plpp5, Thada, Atad1, Pigr, Vmp1, Hibadh, Cdo1, Adtrp, Fam111a, Mrnip, Tmed9, Vtn, Aspg, Secisbp2l, Sec23b, Kctd6, C17h6orf62-ps1, Ssr3, Tmem248, Psmb4,
Tat, Lsm8, Os9, Mtss1, Ubr7, Tfg, Cavin3, Tm4sf4, Hnrnpa1, Nrep, Vrk3, Yrdc, Derl1, Dpagt1, Gsta3, Hspa13, Gnpnat1, Smpd1, Myd88, Btf3, Herpud1, Acox1, Ndfip1, Clpx, Tmem11,
Zfp36l1, Sephs2, Nme2, Fkbp11, Hao2, Cyp2c11, Fahd2a, Clk4, Upb1, G6pc1, Pon1, Aasdhppt, LOC120101643, Swsap1, Lrpap1, G0s2, Atp5pb, Trappc13, Cdk11bl1, Orm1, Srsf11, Pxmp2, Mgst1, Mpnd, Amacr,
Arl1, Magt1, Depp1, UGT1A6, Slc25a25, Srm, Kynu, Sod1, Cpt2, Cfap20, Mbl1, Ftcd, Sds, Stard10, Fah, Dmgdh, Iars1, Cyp2c22, Hacd2, Chka, Tsku, Ebp, Ran, Canx, Rsl1d1,
Yars1, Npm1, Mal2, Osbp, Mrfap1, H1f0, Tmed2, Eif5, Map2k5, Cks1b, Kat2b, Snrpel1, Copa

Down-regulated or lower (237):
Gstt3, Khk, Id3, C13h1orf115, Slc22a18, Capn15, Glod5, Cisd3, Alad, Polr2i, Kcna2, Pbld1, Acadvl, Dnase1l3, Gamt, Cyp2e1, Rpl10, Mrps33, Serpina10, Slpi, Cpn1, Atp5mc3, Serpind1, Abcc6, Dio1,
Sdhb, Tmem205, Dlc1, Mrps5, Cideb, Atp5mc1, Hadhb, Rab17, Fth1, C4bpa, Acox2, RGD1565889, Pccb, Nr1h4, Adh4, Cpne3, Cyb5a, Gcgr, Dhrs3, Fkbp1a, Ctdsp1, Dhrs1, Ghdc, Spp2, Rps3a,
Anpep, RGD1561181, Pts, Ndufs7, Selenbp1, Tbca, Baat, Emc3, Rnf19a, Gsta2, Pdk1, Sumo3, Polr2f, Ndufaf8, Asgr2, Ak3, Dnajc3, Sert1, Stmp1, Rarres2, C1qa, Atp6v0b, Cyp2c6, Ibsp, Ptgr1,
Cdc50a, Pecr, Rps15, Smim7, Samm50, Fcgrt, Bsg, Prkd3, Ang, Gbe1, Nfe2l2, Cnn3, Prodh2, Cops9, Tmem50a, Pmvk, Dusp2, Chst10, Grpel1, Bri3, Nlgn2, Rpl39, Akr1a1, Decr1, Banf1,
Popdc2, Rnls, Slc19a2, Nipsnap1, Scp2, Cela1, Hspa8, Mgat4b, Apoa1, Abhd14b, Psmb3, Tsc22d1, Vps51, Tst, Trappc1, Prdx1, Acsl1, Fgb, Tfrc, Cxcl12, Adora3, Smad5, Sdc2, Prpsap2, Trappc6a,
Akr7a3, Rmnd5a, Nipsnap3a, Hmga2, Comt, Rab11a, Atp6v1c1, Numb, Plbd2, Tmem176a, Ppp4r3a, Hpn, Rrp7a, Msrb1, Maob, Tmem256, Lamtor1, Stbd1, Hp, Qprt, Acaa1b, Npc2, Hsd17b2, Iah1, Ndufa5,
Ddc, Cox7a2l, Uqcc2, Abcb6, Ccs, Mpst, Uqcrc2, Tmem14c, Nit1, Haao, Sar1b, Hsd3b7, Gclm, Gda, Rps11, Apoa2, Gucy1b2, Pabir1, Fmo1, Fcna, Rpl32, Selenoh, Retsat, Rps17, Rab29,
Nr1h3, Tmem53, Lrp1, Azgp1, Mrpl16, Pklr, Ugt2b15, Gchfr, Cdh1, Ndufa3, Slc22a7, Kmt2b, Adh1c, Ndufb8, Wfdc2, Rps10, Plpp3, Atp5f1d, Psmb7, Pcmtd2, F5, Mtarc1, Rexo2, Adi1, Lias,
Wbp1l, Slc27a2, Dgat2, Ankrd46, Mcee, Ube2g2, Ehhadh, Vps29, Rpl12, Psma4, Fads2, Cpb2, Prdx2, Grhpr, Tpsb2, Lage3, Hrg, Psme1, Ugdh, Mgmt, Ldha, Tubb4b, Tpt1, Urah, Enpp2,
Hprt1, Atp5mc2, Proc, Pfdn1, Galnt2, Cd302, Psmb10, Mgat3, Apoc1, Slc22a1, Cmbl, Ephx1
